Organism: Homo sapiens
Source: Harmonizome dataset LINCS L1000 CMAP CRISPR Knockout Consensus Signatures
Set type: gene perturbation
Association: gene-gene associations by differential expression of gene A following perturbation of gene B
Measurement: gene expression by L1000 assay

Increased expression (250):
GNAS, TACSTD2, ZDHHC6, MAP7, IFI44L, IFIT1, CD200, SELL, TNFSF10, ABLIM1, EPCAM, DLK1, DNAJC12, TRIM22, IFI6, MX1, OAS2, LAMP3, MSLN, LXN, PCLAF, DNAJA3, SCGB2A1, IFI27, CEMIP,
HSPB8, ARMCX2, HOPX, SLC15A2, GUSBP3, ALCAM, CDH1, FOLR1, CLIC5, SIRT3, ADGRF5, EMX2, NPIPB3, IFIT3, ARHGAP29, TMSB15A, ARMCX1, GYPC, CLDN3, FLRT3, GALNT6, LAT2, NEBL, IFI44, IFITM1,
PLAT, BTG2, RFTN1, MYBPC1, ARID4A, KRT18, OAS1, SFTPA2, ASCL1, HERC6, GDF15, RSAD2, SEMA5A, LSM5, SPRR3, SPON1, NEDD9, PLSCR1, BMP7, BST2, TRMT2B, IRF9, GREB1, SP110, SORL1,
PRKCQ, BEX4, CDH3, ESRP1, RPL36, FHL1, HEY1, PLIN2, LAMP5, LMO2, FABP7, FBN2, PEG10, MYOF, GPX1, LRRC37A3, UBE2L6, MPO, GRIA2, ESR1, ZNF652, HBB, SPARC, ATF3, SFTPC,
ZNF160, OAS3, MEF2C, ISG15, NES, TYRP1, CLDN4, LIMCH1, SGK1, SLC2A10, NAV2, SLC34A2, RPS27L, RGS1, PROM1, DEPTOR, ACSL5, PEA15, NPR3, DHTKD1, SERPINB9, CDH6, HLA-A, PSMB8, TNNC1,
LGALS13, MYL1, TMOD1, MYOZ2, PRDX3, ICA1, IFITM3, DAB2, ADD3, AQP4, HACD1, PTK2, FGF9, TEK, MEIS1, CYP2B6, TM9SF3, TIMP1, GMFG, GTF2H3, SCNN1A, CPA3, RGS10, SOX11, ZNF83,
LGALS1, MSMO1, H2AC25, NNMT, PAM, MAOB, EHD3, MAGT1, MRPS16, LPXN, NDRG2, PLA2G4C, NPM1, ATP5F1E, MTCL2, COX15, RPL26, CD52, SEL1L3, LRIG1, RETREG1, LY86, A2M, SFXN3, CAVIN2,
LDOC1, TOX, TNNI1, HSBP1, LUM, TRIP6, NELFCD, CD55, LGALS3BP, ECM1, SPINK2, PHYH, COQ8A, OXTR, PCYOX1L, FCN3, CRABP1, MYOZ1, CCNG1, RGS4, CGA, ZNF721, NDRG4, RNF125, SSR3,
RTP4, SPAG16, IER2, UXT, SALL2, TM4SF1, TNIK, MAL, HSPA5, SLN, SCGB1D2, PPBP, PHC3, IRF7, ACTB, HOXB2, STAT1, VAMP8, ECI2, CD69, ERMP1, RPS17, FLT3, HECA, PDCD4,
PSMB9, ITPKB, CDH2, CAPN3, CUEDC2, KLK6, VCAN, STON1, NOTCH2NLA, COL4A3, PUF60, KLHL41, ADRA2A, ACYP2, RAD23B, ABHD18, METTL9, PLAAT3, SH3YL1, SYT17, FSTL1, KCNN2, KCNJ16, VIM, KIAA0319L

Decreased expression (249):
SYNGR3 CFD GAPDH MAGEA3 CAV1 COL6A2 SLC39A14 S100P FBLN1 USP7 S100A9 MAFB CYP1B1 CNOT4 NELL2 GPX2 G0S2 CRISPLD2 CD40 TCN1 CYP26B1 ACKR3 PLBD1 AKR1B10 COMP
MMP12 STC1 ENO2 CCL20 FOXD1 MMP9 SLC6A8 SLC16A1 GLUL FGFR3 ROBO1 IGFBP1 POU2AF1 PI3 CTSK REG1A OLFM4 FTH1 PLXNA1 AKR1C1 PDPK1 DMXL2 BRD4 TM4SF20 CAV2
GLOD4 ATP2A3 CEACAM6 NDRG1 PER2 COL5A1 KYNU AMDHD2 CDCP1 HP ARHGEF12 H1-2 OSR2 PFKL MMD ACOT7 REG3A PAPSS1 NFATC3 AKR1C2 PGAM1 TNFAIP2 CDA COL6A1 LGALS4
FABP1 MAGEA12 ABHD6 AEBP1 UAP1 NBPF10 BAD SNAI2 CXCL5 SERPINF1 CA12 EMP3 DNMT3A ZNF395 ZNF423 SDC2 CAMK2N1 GNA11 CASP10 CXCL3 ATP1A1 BIRC3 COXFA4L2 IGF2BP3 LCN2
MMP3 FABP6 GAS6 CCL13 FBLN2 ACVR1B BSG RTN3 KLF10 CCL4 MFHAS1 PMP22 C1QB C1R AKR1C3 LAMB3 AK4 HSD11B2 JMJD6 PDLIM4 LTBP4 RXRA PLTP GUCA2A ANXA4
UGT2B17 FGFBP1 STEAP3 GSDMB CCN5 LPCAT1 SLC35D1 COL16A1 CARMIL1 CLCA1 NUP50 TERF1 DEFA4 TYMP PTBP2 INA DPT FCGBP DMD PCSK5 TMEM106C COL5A2 KLF5 CD14 KRT14
MT1X EIF3B GZMH REG1B MEP1A CENPX WTAP RRM2 CLTB ZZEF1 IFRD2 CIB1 ITGA6 PWP2 DPYSL2 MICALL2 OLFML2B SELENBP1 PRPF8 IL7 TAX1BP3 COL7A1 COLEC12 COL14A1 KLF13
AOC1 NFIC KRT15 FAM168B CCL8 PPP1R3C ADAMDEC1 TNFAIP6 PALLD PPP1R7 NEFH NADK HK2 ZC3H13 PRR5 PPFIA1 TUBB4B GZMA CTSZ CLEC2B STMN2 SKIC2 ZG16 EPHB2 DHRS9
MUC4 GPI PTTG1IP WASL PTGES RACGAP1 TCF20 PDE9A PRKCB MAGEA1 HIC2 NDUFA6 GLG1 NPHP4 CEACAM7 CENPM IMPA1 HSPA2 SLC20A1 LAMB1 HEPH SFMBT1 IPO5 C1S TECR
SHOX2 SEPTIN11 CFH TENT4A LSS HSD17B2 FERMT2 CST4 ACO2 ORM1 GCNT3 PCOLCE2 ABCG2 RBM25 TPI1 CTDSPL TGFB1 PERP ASS1 CYB5R3 NINJ1 PCDH9 PIR EPHX2

Gene set: SKAP2
src kinase associated phosphoprotein 2. The protein encoded by this gene shares homology with Src kinase-associated phosphoprotein 1, and is a substrate of Src family kinases. It is an adaptor protein that is thought to play an essential role in the Src signaling pathway, and in regulating proper activation of the immune system. This protein contains an amino terminal coiled-coil domain for self-dimerization, a plecskstrin homology (PH) domain required for interactions with lipids at the membrane, and a Src homology (SH3) domain at the carboxy terminus. Some reports indicate that this protein inhibits actin polymerization through interactions with actin assembly factors, and might negatively regulate the invasiveness of tumors by modulating actin assembly. Alternative splicing results in multiple transcript variants encoding different isoforms. [provided by RefSeq, Jan 2015] (NCBI Entrez Gene Database, 8935)
Link: https://ncbi.nlm.nih.gov/gene/8935
